Set: DOHH
Species: Homo sapiens
Database: Enrichr library LINCS L1000 CRISPR KO Consensus Sigs
Set type: genes differentially expressed after knockdown, knockout, mutation or overexpression of the named gene
Resource: https://maayanlab.cloud/sigcom-lincs/#/Download

Up-regulated or higher (246):
CDH1 CLDN3 SPA17 LGALS4 YKT6 GINS2 CHGA ESRP1 DCLK1 RTN3 TMSB15A NAA40 PSIP1 PROM1 PEX11A ATP8A1 GRHL2 PDZRN3 PTPRD KCND3 CENPF PCP4 CEACAM5 VDAC3 EPCAM
SPARC LAMP5 CENPE GTSE1 LXN MYH11 COL10A1 GNG10 CENPM NINJ2 ARHGEF10 NPY SFRP4 GUSB FHL1 LONP2 EIF1AY MCF2L FAP ACYP1 EFNB2 CCL19 PTPRN2 CYP39A1 ASPN
FADS1 DES ESR1 FAM149A TMC5 TPSAB1 FILIP1L INSM1 NUP85 DACH1 SERPINF1 SKP2 PCLAF FOXM1 PLA2G2A RUFY3 TARDBP MAP3K5 SPINK4 AR KIF14 FASN SRPX LGR5 SYNE1
MMP3 GREM1 CPVL POLE LSM5 GNA14 FADS2 SCD CCNB2 KIF20A ADH1B PHF2 SACS ISL1 VRK1 LBR CRLF1 HEPH CKS2 TRAPPC12 AVL9 SLC37A4 MCM7 LMNB2 MBP
DEGS1 HELLS PDLIM3 SUCLG2 PTP4A2 GREB1 AGTR1 NVL RBPMS MS4A6A RGS5 SLC44A4 HADH KCNE4 PRC1 HMGB3 NR2F2 MSRB2 IGFBP5 CHN2 FUBP1 FBXO5 GLB1L2 ST14 MIPEP
ARL6IP5 LRRC15 ATP2C2 REEP1 DPYSL3 MAOA SCD5 TFF1 CALML4 MFAP5 KIF15 MAD2L1 HMGCS1 REG3A ECT2 HMGB1 TACC3 CLEC11A SMTN MB OLFM1 TSPAN8 ESRP2 C6 ZBTB18
INSIG1 HNRNPA3 OLFM4 KIAA0930 CALD1 SPOCK1 CDCA4 KHDRBS3 TMEM47 PCK1 PIMREG ACSL5 TOX3 SEC23A IARS2 FBXO11 CDC20 TRPM4 AEBP1 THBS4 AGAP1 MGP MACROD1 CASP2 APOD
SORBS2 WDR7 TFF3 CTBP2 ENPP1 BCLAF1 DPT KRT20 PLAT TNC CLCA1 GAS1 DLGAP5 PCSK1 PRUNE2 CDT1 CCL21 SELENOW ASRGL1 RARRES1 CCNF KCNS3 PRMT2 FEN1 SORBS1
ANKRD10 IPO13 HOXC6 PLA1A HNRNPR DDX39A UGT2B17 RPS4Y1 PDE10A CILP PLN ABHD2 PDLIM5 CXCL14 NEK2 KDM5D ACAT1 MAP7 SLC27A5 TUBA1A MYB HMGB2 PLOD2 REG1B CCP110
RET UGT2B15 COMP DPYSL2 CALCA FANCI ALDH1A1 ZC3H13 MUC2 FABP1 RTN2 FIS1 VPS13A PXMP2 C1QTNF3 AGR2 TPPP3 DHCR7 TMEM123 PDGFRL UBR7

Down-regulated or lower (242):
ABCG1, ABHD4, ABHD5, ADIRF, ADM, AIM2, AKR1B10, ALAS2, ALDH5A1, ALOX5, ALOX5AP, ANXA1, APOBEC3A, AQP1, AQP3, ARHGEF3, ASNS, ATF3, ATF4, ATP6V1C1, ATP6V1D, AVPI1, BAMBI, BCAT1, BCL3,
BPGM, BTG3, CA12, CA2, CAV2, CCL4, CD40, CD59, CDKN1A, CHAC1, CHI3L1, CHST15, CLIP4, CNOT4, CRCT1, CSTA, CTSB, CTTN, CX3CL1, CXCL10, CXCL13, CXCL8, CYP4B1, DDIT3, DEFB1,
DHRS2, DKK1, DNAJA3, DNAJB9, DNAJC6, DSG3, DUSP11, DUSP5, EGFL6, EGR1, EIF2S2, EIF2S3, EIF5, ELL2, ENTPD1, EPB42, ERAP1, ETHE1, EZR, FEZ1, FKBP1A, FOSL2, FOXC1, FXYD3, FZD6,
G0S2, GABRP, GBP1, GBP2, GJA1, GNLY, GPM6B, GPRC5A, GRB7, HBP1, HEY1, HK2, HMOX1, HS2ST1, HSPA1A, ID1, ID3, ID4, IFI27, IFI44L, IFIT3, IFRD1, IL15RA, IL1RN, IL2RB,
INA, IRF1, ISG20, ITGA3, JUNB, KLF7, KPNA4, KRT1, KRT13, KRT14, KRT15, KRT16, KRT17, KRT18, KRT23, KRT5, KRT6A, KRT6B, KRT7, KRT81, KYNU, LAMB3, LAMP3, LAP3, LGALS3,
LHFPL2, LMO4, LRRC8D, LY6D, LYPD1, LYPD3, MAGEA3, MAGEA6, MAL, MAMLD1, MARF1, MAX, MCL1, MET, MME, MNAT1, MT1E, MT1F, MT1G, MT1H, MT1HL1, MT1M, MT1X, MT2A, MXI1,
NCF2, NFKBIA, NLRP2, OAS2, OPTN, P3H2, PDLIM1, PDZD2, PDZK1IP1, PEA15, PEG10, PENK, PHLDA1, PI3, PKP1, PLAU, PLBD1, PLCB1, PMAIP1, POLD4, POU2AF1, PPP1R11, PPP1R3C, PRF1, PRSS21,
PSAT1, PSMF1, RANBP9, RAP1B, RASGRP1, RBMS1, RELB, RGCC, RHCG, RNF167, RRAS2, RTP4, S100A2, S100A7, S100A8, S100A9, S100P, SAMD9, SDC4, SERPINB1, SERPINB2, SERPINB5, SERPINE1, SERPINI1, SFN,
SH3GLB1, SIK1, SIRT3, SLC16A1, SLC2A1, SLC35G2, SLC3A2, SLC4A1, SLC6A8, SLPI, SMAD3, SPATS2L, SPOCK2, SPRR1A, SPRR1B, SPRR2B, SPRR3, SQSTM1, SSBP2, STC2, SULT1C2, TACSTD2, TAGLN2, TM4SF1, TMEM45A,
TNFAIP2, TNFSF10, TOX, TP63, TPM4, TRIB3, TRIM29, TUFT1, UBE2H, UCHL1, UPP1, USP15, VAMP8, VSNL1, WDR41, XPO7, YIPF6
